Organism: Homo sapiens
Source: CM4AI KOLF21J CRISPRi Gene Perturbation Atlas, Harmonizome

Up-regulated genes (211):
ADAD1, ADH1B, AFMID, AGAP2, ANKRD30B, ANXA2R, ANXA8, APOL1, ASB2, BCL2A1, BSX, BTBD19, C13orf46, C15orf62, C8orf90, CALHM5, CATSPERH, CCDC27, CD22, CD8B2, CFAP99, CGB2, CHRND, CIRSR, CLEC14A,
CLEC17A, CLEC18B, CNTF, COX4I2, CPM, CRTAM, CTBP1, CTXND2, CYSLTR1, CYTIP, DKK1, DMP1, DNAJC14, DNAJC5G, ELANE, ELP1, EPB41L4A, EZHIP, F5, FAM221B, FCER2, FGF20, FMR1NB, FUT1, GADL1,
GALR2, GARRE1, GCOM1, GGT5, GH1, GOLGA6D, GOLGA8K, GOLGA8Q, GOLGA8T, GPR101, GPR65, GRID2IP, GZMM, HBD, HBG2, HBM, HCRTR2, HEPN1, HK3, HMCN2, HP, HRG, HROB, HTR6, IL17REL,
IL19, IL4I1, IQCJ, ISLR, ITGB7, JAML, JCHAIN, KL, LRRC74B, LRRIQ4, LY6S, LYVE1, MAG, MAGED4, MDFIC2, MED27, MICU1, MINDY4B, MOS, MPIG6B, MS4A12, MS4A14, MS4A4E, MSLN, MYH6,
NACA, NANOS3, NRGN, NSDHL, NTRK1, NXPE2, OCM2, OLAH, ONECUT3, OPN1MW, OPN5, OR2J1, OR2J2, OR7D4, OSTF1, P2RX2, PCDHB12, PCDHB4, PCDHGA4, PERP, PGC, PHF24, PIK3C2G, PIWIL1, PLB1,
PLCD4, PNLIPRP3, PODN, POF1B, POTEJ, POU4F1, PPP1R14D, PPP1R3A, PRM1, PRR23A, PRRT1B, PTPN7, QNG1, RABAC1, RABEP1, RASAL3, RDH12, RDH8, RHOV, RTL9, S100A1, SAXO3, SCGB3A1, SCLT1, SDR9C7,
SDSL, SECTM1, SERPINC1, SGCG, SIDT1, SIGLEC15, SLC11A1, SLC18A2, SLC38A1, SLC51B, SLC6A18, SLCO1B3, SMARCB1, SMYD1, SPATA31C2, SPEGNB, SRMS, ST18, SYNGR4, SYS1, TAL2, TCF21, TEKT1, TGFB2, THAP9,
THEMIS, THPO, TIGD3, TLE6, TLR8, TMED5, TMEM132C, TMEM164, TMEM200C, TMIGD3, TMPRSS13, TNFRSF13B, TNFSF13B, TPRX1, TRIM60, TUBGCP3, TXN, TYR, UBXN6, UCN, UPK1B, USP48, VSIG8, VTN, WDR38,
WNK3, WNT2, WWP1, ZAN, ZC3H12D, ZHX1, ZNF562, ZNF593OS, ZNF764, ZSCAN5B, ZXDC

Silenced gene: MYPOP
